Set: GSE168596 1 V 3 ADIPONECTIN MOUSE
Species: Mus musculus
Database: Enrichr library RummaGEO DrugPerturbations 2025
Study: GSE168596
Set type: genes differentially expressed after treatment with a drug or compound
Resource: https://rummageo.com/

Up-regulated or higher (780):
Tmem165, Oxa1l, Slc15a4, Paox, Chac1, Adtrp, Chp1, Trim29, Pnpla5, Cox5a, Spatc1, Fam184a, Prxl2b, Rbpms2, Pafah1b2, Tmem237, Pde7a, Pla2g12a, Slc25a35, Pdcd6ip, Psmd14, Syt12, Map1lc3b, Orm1, Guf1,
Cav1, Gm2a, Pdpk1, Stk16, Mrps17, Metap1, Acp3, Ncam2, Tmem86a, B4galt6, Stard5, Tmem79, Mrps9, Npc1, Rtn4rl2, Efr3a, Pgk1, Qsox1, Pygl, Phyh, Hlx, Zdhhc12, Parl, Tmem192, Mff,
Dctn5, Oscp1, Tcaf1, Kif1c, St3gal3, Plagl1, Panx3, Fabp5, Rtn4ip1, Nfatc3, Zfyve26, Wbp1l, Tshr, Gldc, Fbxl5, Selenop, Kmt5a, Slc25a11, Enc1, Gab2, Ythdf1, Rnf14, Bckdha, Coa5, Cd1d1,
Dct, Masp1, Pla2g2e, Clstn3, Grpel2, Lrrc63, Cnih4, Gdap2, Jade1, Tekt1, Klhl13, Pdk2, Arhgap1, Emc4, Atl3, Myo19, Arl8b, Uqcr11, Rmc1, Cs, Herc4, Srp72, Ttc7b, Vdac3, Ripk4,
Rasgef1b, Tmem216, Isg20, Tfg, Naxd, Ybx3, B3glct, Pum3, Fst, Gda, Tomm40l, Dstn, Slc37a3, Ubqln4, Plbd1, Pigq, Ppwd1, Ndufa9, Ech1, Acsl5, Slc2a12, Pskh1, Ccne1, Orc2, Apip,
Slc25a19, Idh3a, Cacng7, Slc13a5, Rae1, Kctd15, Plppr4, Cog4, Cdsn, Tbc1d25, Gtf2h5, Wipi2, Cers4, Msantd3, Tnfaip2, Oxsm, Ube2f, Snap25, Slc22a15, KIAA0408, Tmem278, Pyurf, Dmrt2, Acoxl, Copg1,
Emc3, Wipi1, Agbl2, Snx12, Cadps2, Ldhb, Coq8a, Cox4i1, Dlat, Slc5a3, Adcy10, Oxct1, Immt, Pptc7, Mrps6, Rims4, Rbpms, Pex3, Ilk, Gns, Dcaf4, Tpd52l2, Aco2, Dlgap1, Plpp6,
Hspa14, Uba3, Foxred1, Mbnl3, Olfm1, Napepld, Lrrc59, Pex7, Atg3, Hsp90b1, Pde1c, Dgki, Btf3l4, Cyc1, Glrx5, Stk39, Apoc4, Slc25a5, Prdx5, Tmem38b, Cux1, Rad23b, Cdo1, Apmap, Mocs2,
Npepps, Pik3cb, Ilf2, Tchh, Msrb2, Zdhhc2, Bag1, Plcb1, Gprin3, Ociad2, Slc12a2, Klb, Abhd5, Dld, C2cd2l, Smyd2, Ndufab1, Mpc2, Arrdc2, Bbs12, ZNF280B, Morc4, Hmces, Bnip3l, Atg10,
Cdc42, Ptgr1, Acadvl, Tpi1, Tnfrsf19, Akirin1, Atp1a3, Klhl22, Eif4e2, Timm9, Icmt, Pdha1, Dnajc28, Slc27a4, Osbpl1a, Afg3l2, Syngr1, Letm1, Ahsa1, Dcaf6, Flvcr2, Rcan2, Timm17a, Pex16, Orc3,
Cox5b, Coq10a, Mrs2, Ptpa, Ankef1, Rnf149, Stxbp2, Prune1, Mboat7, Aifm1, Dera, Bcap31, Pemt, Gsto1, Galns, Mtx2, Ndrg2, Pou6f1, Ephb6, Ptk2b, Hprt1, Cop1, Gpc4, Rab5b, Kcnk3,
Coq6, Mogat2, Tmem177, Atp5f1b, Bscl2, Slc25a46, Dcakd, Abcc5, Edem1, Cacna2d1, Map6, Bckdhb, Mrpl42, Drd1, Sgms2, Usp30, Elovl4, Tbc1d4, Zfp385b, Uqcrfs1, Stambpl1, Tafa2, Insig2, Agl, Echdc3,
Vps26a, Slc19a1, Mul1, Mro, Pgam1, Ghrl, Ppm1a, Hsd17b4, Limk2, Nptn, Dtna, Fnbp1, Cox7a1, Slc38a7, Pdhb, Stt3b, Mettl27, Sdr42e1, Jazf1, Fgf13, Hspa12a, Gnas, Gys1, Agpat1, Bhlhe40,
Ppif, Megf9, Nectin1, Pdxdc1, Hook3, Eprs1, Fitm2, Xkr4, Pex5l, Nek9, E2f6, Bcl2l13, Maoa, Rpe, Glt1d1, Parva, Kpna3, Pctp, Cacng5, Nus1, Elovl3, Rab7, Fcna, Cox11, Mlh1,
Apoe, Map4k4, Iscu, Lrrc58, Ddi2, Klhl2, Bmpr1b, Mrpl50, Pcyt1a, Pts, Uso1, Mtpap, Optn, Idh3b, Mtch2, Ndufb7, Leng1, Inpp5j, Cog2, Pgd, Lonp2, Hgd, WASHC2C, Tmem268, Cyp4v3,
Arfgef1, Cisd1, Kctd3, Copz2, Kcnk2, Ttc3, Prps1l1, Cox6c, Llgl2, Vti1a, Suox, Rasef, Urod, Znhit3, Slc6a13, Pparg, Cited4, Col12a1, Map7, Ankrd40, Slc7a6, Col5a3, Rbms2, Borcs8, Ak2,
Mark1, Aen, Pck1, Reep1, Fbxw2, Abhd11, Ptgfr, Ptpra, Fbxo9, Cgnl1, Alcam, Cluh, Hp, Gid4, Msn, Me2, Retn, Adipor2, Rgs7, Atp5po, Gnai1, Kdm2b, Lynx1, Psmd8, Mgst2,
Cnnm2, Snx7, N4bp2l1, Mdh2, Rragc, Lcn2, Map3k5, Cab39, Ak3, Slc66a3, C6, Mmd, Rcl1, Tbc1d13, Fbxl4, Alg14, Bola3, Acot6, Otud6b, Sh3glb1, Srd5a3, Gprc5c, Cib2, Asns, Phaf1,
Sdr39u1, Tgds, Rarres1, Tmem106b, Gars1, Dtnbp1, Tex2, Ccdc91, Stmp1, Clmp, Ppip5k1, Cald1, Dhrs7, Acad11, Grpel1, Glra1, Slc25a17, Mdh1, Dclk3, Acadl, Got2, Fkbp1a, Klhdc10, Slc25a4, Itga6,
Stradb, Sgcb, Selenoi, Lox, Coq9, Lpar3, Stk40, Fmr1, Aadac, Ndufs1, Rexo2, Pex10, Shisa2, Gsdme, Uck1, Pik3ap1, Sdhc, Ubl7, Stx6, Ddx28, Man2a2, Mroh1, Ptgr2, Mrpl40, Tdrd7,
Edf1, Soat1, Ano10, Tsr1, Atp5pb, Acvr1c, Vdac1, Prr16, Eif3a, Hebp2, Hephl1, Ndufv3, Hps5, Sdhd, Btd, Ndufb8, Naa25, Txnl1, Cox6a1, Slc36a4, Pter, Nap1l4, Taldo1, Cbs, Slc35b4,
Clstn2, Serinc1, Mfsd8, Rbm38, App, Mrps15, Lpl, Washc5, Entpd6, Wdfy2, Rdh14, Gca, Chchd10, Cd320, Abhd3, Pcca, Rab9, Cox8a, Wfdc12, Mrps22, Def8, Lhfpl2, Pgrmc2, Shisa6, Mal2,
Rbm47, Tmem45a, Ubqln1, Chrm2, Slc19a2, Sun2, Gtpbp8, Cxadr, Slc9a2, Hsd11b1, Iah1, Cnot7, Lamtor3, Atp8a1, Atp5f1a, Epgn, Slc36a2, Ldaf1, Serpinb2, Trpc1, Fah, Cycs, Cdadc1, Mrpl44, Micos13,
Abcd2, Poln, Hacd1, Mmgt1, Hsdl2, Fundc2, Supt3, Fhip1a, Echdc1, Pdhx, Kcnc2, Apoc2, Plpp5, Tars3, B3galt1, Plxna1, Ctdspl, Pde5a, Carhsp1, Ctps2, Tspan5, Slc13a4, Sik2, fh, Vdac2,
Scn7a, Alkbh3, Hjv, Ank2, Eif4b, Tnfrsf21, Stx18, Atpaf2, Lpgat1, Trhde, Glo1, Adh5, Med8, Mrpl1, Rab3ip, Tmem41a, Atg12, Mfn2, Rnf11, Chmp4b, Dhrs1, Rtn3, Zfp385a, Rusf1, Tsg101,
Ociad1, Dlst, Ndufa1, Lmf1, Extl3, Mtarc2, Tnpo3, Chst12, Cyp2r1, Myl4, Foxq1, Fhod3, Grid1, Zbtb43, Kctd21, Sucla2, Sptssa, Castor2, Idh3g, Grb10, Tmem45b, Ca5b, Anxa1, Tmem63a, Letmd1,
Psph, Slc16a12, Fam241a, Gde1, Ubac1, Mrps2, Gorasp2, Flot2, St3gal6, Uqcr10, Smurf1, Itgb1bp1, Sbsn, Kctd1, Tlcd4, Cdr2, Ikzf1, Cp, Dap, Dpy19l1, Tigar, Ncoa4, Nudt4, Ptpmt1, Paqr9,
Yjefn3, Ctr9, Nxnl1, Pak1ip1, Commd10, Nsmce2, ISOC2, Tmem135, Abhd17c, Fam234a, Auh, Cdca7l, Atp6v1e1, Gsc2, Rab3d, Ap1g2, Esrrb, Slc25a26, Zwint, G6pdx, Natd1, Pitpnb, Atp6v1c1, Fam3c, Cks2,
Anxa6, Lrrc8b, Fbxo4, Pals2, Galnt13, Nid2, B3galt2, Mettl22, Yeats4, Rmnd1, Runx2, Mta3, Rsu1, Uqcrq, Surf4, Hebp1, Atp5f1c, Mapkapk2, Pi4ka, Pdcd4, Ptges2, Eif2s1, Ubl3, Lman2, Pccb,
Spire1, S100a1, Zbtb32, Mrpl10, St3gal2, Gcnt2, Amigo1, Slc18b1, Stim1, Rassf3, Pag1, Cep70, Hemk1, Atp6v1c2, Brinp3, Pdzd11, Slc8a3, Nploc4, Mthfsd, Mrpl49, S100a11, Ndufa10, Dock3, Selenof, Slc15a5,
Mien1, Abcd3, Smap1, Rhot1, Usp40, Uqcrc1, Ndn, Rhbdl3, Ndufv1, Arl16, Dhx32, Uqcc1, Mitf, Sacm1l, Tbx21, Ndufs5, Coq5, Atf5, Degs1, Ntng1, Dnaaf19, Cyp27a1, Ppp1cb, Tpp1, Sec22b,
Cpne8, Kcnj15, Smim10l1, Bbln, Tcn2

Down-regulated or lower (1126):
A3galt2, A4galt, Aatk, Abcc9, Abcg2, Abi3bp, Ablim3, Abr, Acer2, Acer3, Acr, Acsm3, Acsm5, Actg1, Actr3b, Acvrl1, Adam10, Adam11, Adamts2, Adamts4, Adamtsl3, Add3, Adgrf5, Adgrg1, Adgrl4,
Adra2c, Adrb1, Aff3, Agap1, Agbl5, Ager, Agrn, Ahdc1, Aif1l, Akt3, Alb, Aldh1a3, Alg6, Als2cl, Alx1, Alyref, Amigo2, Amot, Ank1, Ankrd12, Ankrd13d, Ankrd33b, Ankrd37, Anln, Anp32e,
Apaf1, Apbb1, Apbb3, Hap1, Aplp1, Apobec1, APOBEC3H, Apold1, Aqp1, Arap3, Arhgap15, Arhgap18, Arhgap25, Arhgap27, Arhgap28, Arhgap33, Arhgap39, Arhgap4, Arhgef25, Arhgef39, Arl2bp, Arl4d, Armcx4, Arrb1, Arsa,
Arsg, Asah2, Asb13, Asb14, Asb4, Aspm, Ass1, Atoh8, Atp11c, Atp1b2, B3gnt9, B4galt4, B9d1, Baiap2l1, Batf2, Bbs4, Bbs9, Bcat1, Bclaf3, Bcr, Begain, Bend4, Bend5, Bex3, Bfsp1,
Bgn, Bid, Bin2, Birc2, Bmp5, Bmp6, Bmper, Bmx, Bok, Boll, Bpgm, Brd2, Brd3, Brdt, Brip1, Bsn, Btnl9, Bub1b, C1qtnf2, C1qtnf4, Ca4, Ca7, Ca8, Hpca, Cacng4,
Cadm1, Calm2, Camk2b, Camkmt, Camsap3, Cand2, Capn5, Cpb2, Card14, Carmil3, Casp7, Casp8ap2, Castor1, Catip, Cbx5, Cbx6, Ccdc157, Ccdc158, Ccdc3, Ccdc40, Ccdc42, Ccdc8, Ccdc82, Ccdc88a, Ccdc88c,
Ccm2l, Ccnyl1, Cd14, Cd274, Cd300lg, Cd40lg, Cd5, Cd81, Cdc42ep3, Cdc42ep5, Cdc6, Cdh13, Cdh19, Cdh5, Cdh6, Cdh9, Cdk19, Cdk2, Cdkl1, Cdkn1a, Cdr2l, Celsr2, Cemip2, Cenpc1, Cenpe,
Cenpl, Cenpt, Cep19, Cep192, Cep83, Cfap251, Cfap74, Cgas, Ch25h, Chek2, Chic1, Chn1, Chn2, Chp2, Chrnb1, Chst2, Cic, Cidea, Cilk1, Cimap1b, Cimip3, Cirbp, Cited2, Ckb, Cldn5,
Clec14a, Clec1a, Clec9a, Clip3, Clip4, Clstn1, Clu, Cmklr2, Cmpk2, Cmtm7, Cnbd2, Cngb1, Cnn3, Cnot6, Cnpy3, Cnrip1, Cog3, Col11a1, Col11a2, Col1a1, Col27a1, Col4a4, Col6a3, Col8a1, Col9a3,
Colgalt1, Comp, Coro2b, Coro6, Cpap, Cplx2, Cpxm1, Cpxm2, Cpz, Cr1l, Cracr2b, Crem, Crip2, Crispld1, Crispld2, Crtac1, Cry1, Crybb3, Crybg1, Crybg3, Crygn, Csf2rb, Csgalnact1, Csnk1e, Csrp1,
Cstpp1, Ctbp2, Ctla4, Ctnnal1, Ctsk, Cttnbp2nl, Cuedc1, Cwf19l2, Cxxc4, Cyfip1, Cygb, CYP2F1, Cyp4b1, Cyren, Cys1, Cysltr1, Cysltr2, Cyyr1, Dact3, Dapk2, Dcn, Dcp2, Ddi1, Ddit4, Ddr2,
Ddx19b, Dennd3, Dennd5b, Dennd6b, Depp1, Dffb, Dgka, Dgkh, Dipk2b, Disc1, Disp1, Dlg1, Dlx3, Dnaaf3, Dnai2, Dnaja1, Dnaja4, Dnajc10, Dnajc17, Dnase1l1, Dock9, Dpt, Dpysl2, Drc4, Dsel,
Dusp26, Dync1li2, Dync2li1, E2f1, Ebf4, Ece1, Ecm2, Efcab14, Efcab7, Efemp2, Efhd1, Efnb1, Efnb3, Efs, Egflam, Egr3, Eif2ak3, Elavl2, Elavl3, Elk4, Elovl5, Emcn, Eml6, Emp2, Enah,
Endod1, Engase, Enox1, Enpp3, Epas1, Hlf, Epb41l4a, Epha4, Ephb3, Ephx1, Epop, Epor, Erg, Esam, Eva1b, Eva1c, Evl, Evpl, Fabp7, Fads1, Fam107a, Fam110a, Fam111a, Fam13c, Fam171a1, Fam181b,
Fam20c, Fam76a, Fam76b, Fancb, Fancd2, Fanci, Fat4, Faxc, Fbln5, Fbxl12, Fbxl7, Fbxo17, Fbxo39, Fem1c, Fer1l6, Fgd1, Fgd5, Fgf11, Fgf16, Fgf7, Fgfr1, Fhl5, Filip1l, Fli1, Flt1,
Fmn2, Fmnl1, Fnbp1l, Fnbp4, Fndc11, Fndc5, Fnip2, Foxc2, Foxp3, Frat1, Fuca1, Fut2, Fyn, Fzd5, Fzd6, Fzd7, G2e3, Gadd45b, Gadd45g, Galnt10, Galnt12, Galnt15, Galnt18, Galnt7, Gas6,
Gask1b, Gcc1, Gfi1b, Gfod1, Ggta1, Gimap8, Git1, Gjd3, Glce, Glg1, Gli3, Gnat3, Golga7b, Gpc1, Gpha2, Gpihbp1, Gpr34, Gpr82, Gpsm2, Gpx3, Gsc, Gsn, Gstt1, Gucy1a1, H1f8,
Haus3, Haus5, Hcls1, Hdac11, Hdac4, Hdac7, Hdgfl3, Hdx, Hdc, Helz2, Herc6, Hes1, Hexim1, Hid1, Hmgcs2, Hnrnpa1, Hnrnpdl, Hnrnph3, Hnrnpr, Hoxb6, Hoxb7, Hoxb8, Hoxb9, Hoxc4, Hoxc5,
Hpse2, Hrct1, Hs6st1, Hsd11b2, Hsd17b11, Hsd3b7, Hspb9, Hspg2, Htr2a, Icam1, Id2, Ids, Ier5l, IFI27L2, Ifi35, Ifit2, Ifitm5, Ifnlr1, Ift56, Ift57, Ift80, Igf2r, Igfbp4, Igfbp5, Igfbp7,
Iglon5, Igsf3, Il11ra1, Il15, Il17rb, Il18bp, Impdh2, Inf2, Ing1, Inha, Inka1, Inmt, Inpp1, Ints13, Ints8, Ip6k2, Iqcn, Irf1, Irf7, Irf8, Irf9, Isg15, Itga1, Itgbl1, Itm2b,
Itpr3, Itprid2, Itpripl2, Itsn2, Izumo1, Jade2, Jam2, Jdp2, Junb, Kalrn, Kank3, Kansl1l, Kbtbd8, Kcne4, Kcne5, Kcng2, Kcnh2, Elk3, Kcnj14, Kcnq4, Kctd12, Kdm3a, Kdr, KIAA1217, KIAA1614,
Kif23, Kif3c, Kifc3, Kitl, Klf7, Klhl23, Klhl3, Klhl30, Krt222, L3mbtl1, Lag3, Lama3, Lama5, Lamp1, Lbh, Lctl, Ldb1, Ldb2, Lef1, Lgi4, Lhfpl1, Lhx6, Lifr, Lig1, Lima1,
Limch1, Lipa, Lix1, Lix1l, Lmbr1l, Lmcd1, Lmo1, Lmo2, Lmo7, Lnx1, Lnx2, Loxl1, Lpar6, Lpcat1, Lpin3, Lrrn4, Lrig1, Lrp4, Lrp5, Lrrc49, Lrrc70, Lrrc8c, Lrrk1, Lrrtm1, Lsamp,
Ltbp3, Lum, Lurap1, Ly6e, Ly96, Lzts1, Fez1, Mab21l1, Madd, Maml2, Mamstr, Manba, Mansc1, Map1a, Map2, Map2k6, Map3k12, Map3k3, Map4k2, Mapk12, Mapt, Mark2, Marveld2, Max, Mcc, Mcm4,
Mef2c, Meiob, Meox2, Mepce, Metrn, Mex3a, Mfsd2b, Mgat4a, Mical1, Midn, Mllt6, Mmrn1, Mmrn2, Morn2, Mpg, Mpp2, Mpp4, Mpzl1, Mras, Mrln, Mrtfb, Msh5, Msl2, Msmp, Mtmr10,
Mtr, Mtss2, Mustn1, Mxd4, Mxra8, Mybl1, Mylip, Mylk, Nmi, Myo5c, Myo7a, Myzap, Nap1l5, Nasp, Nav1, Nckap1, Nckap5l, Ndc1, Nebl, Necab2, Neu3, Neurl1a, Neurl1b, Nfatc1, Nfatc2ip,
Nhsl2, Niban1, Nkain1, Nlgn2, Nnat, Nnt, Arc, Nova1, Nox4, Npc1l1, Npr1, Npr2, Nqo1, Nr3c2, Nr4a1, Nr5a2, Ntm, Ntn5, Nub1, Nucb2, Nuf2, Nup210l, Nxpe2, Nxpe4, Nxph4,
Odf4, Ogfr, Ogn, Olfml1, Osbpl5, Osbpl6, Osr2, Otub2, Oxsr1, P2rx3, P3h2, P3h4, Palld, Panx1, Papss2, Parp10, Parp12, Parp14, Parp2, Patj, Patz1, Pcdh11x, Pcdh17, Pcdh19, Pcdh20,
Pcdhb14, Pcdhgc3, Pcgf2, Pcif1, Pcna, Pcolce, Pcsk1, Pcsk6, Pde11a, Pde12, Pde1b, Pde7b, Pde9a, Pdgfa, Pdgfc, Pdgfd, Pdgfra, Pdia5, Pdlim4, Pecam1, Pfkfb4, Pggt1b, Pgm1, Phactr1, Phc1,
Phf14, Phf21a, Phf21b, Phldb2, Phldb3, Pik3r3, Pim3, Pip4k2a, Pipox, Pitpnc1, Piwil4, Pja1, Pjvk, Pkhd1l1, Pkp4, Pla2g4c, Plcl2, Pld2, Plekhg3, Plekhg5, Plgrkt, Plk2, Pllp, Plod1, Plod2,
Plpp3, Plpp7, Plppr3, Plscr2, Pltp, Plxdc2, Pm20d1, Pnldc1, Pnpla1, Pnrc2, Poc1b, Podn, Poglut1, Pola2, Polm, Polr2i, Pon1, Popdc2, Postn, Ppfia4, Ppil6, Ppp1r10, Ppp1r16b, Ppp1r18, Ppp3ca,
Ppp4r3a, Prdm1, Prdm11, Prdm5, Prkab2, Prkd2, Prkx, Prnp, Prob1, Prom1, Prpf4, Prps1, Prr32, Prrt1, Prtn3, Psd3, Psma1, Psmb8, Psmb9, Pstpip2, Ptgds, Ptger4, Ptgs1, Pth1r, Ptk2,
Ptk7, Ptma, Ptpdc1, Ptpn3, Ptprb, Pttg1, Pwwp2a, Pxdn, Pygm, Qsox2, Rab27a, Radil, Ralgds, Ramp2, Rarres2, Rasal2, Rasgrp3, Rasl12, Rassf9, Rbl1, Rbm24, Rbm43, Rbp1, Rc3h2, Rcor2,
Rcsd1, Rec8, Rerg, Rflna, Rftn2, Rfx5, Rgn, Rgs6, Rhobtb1, Rhobtb3, Rhoj, Rigi, Cck, Rnf122, Rnf31, Rnft2, Ro60, Robo3, Rock1, Ror1, Rpain, Rprml, Rps6ka5, Rrad, Rrm1,
Rsad2, Rspo1, Rtn4rl1, Rttn, S100a6, S100b, S1pr1, S1pr4, Samd10, Samd15, Samd9l, Samhd1, Saxo2, Sbk2, Scmh1, Scml2, Scn3a, Scnn1a, Scnn1g, Scpep1, Sctr, Sdf4, Sdk2, Sec14l1, Sec16b,
Selp, Sema4c, Sema4g, Sema6a, Sema6b, Septin4, Septin8, Sertad1, Setdb2, Sez6, Sez6l2, Sfxn4, Sgk1, Sgsm2, Sh2d3c, Sh2d4a, Sh3d19, Shank1, Shank3, Shfl, Shroom1, Shroom2, Shroom4, Sidt1, Sik1,
Sipa1l2, Slc16a11, Slc16a4, Slc16a9, Slc22a17, Slc23a3, Slc24a1, Slc24a2, Slc25a12, Slc26a2, Slc27a2, Slc2a9, Slc38a3, Slc38a4, Slc39a10, Slc3a1, Slc41a1, Slc44a1, Slc4a11, Slc66a2, Slc6a6, Slc7a8, Slco2b1, Slitrk4, Smim1,
Smim24, Smim3, Smtn, Snai1, Sncaip, Sncg, Snn, Snrk, Sntb2, Sntg2, Sorbs2, Sox17, Sp100, Sp4, Spaar, Sparcl1, Spata6, Spats2l, Spidr, Spmip4, Spns2, Spon1, Srarp, Srcin1, Srgn,
Srms, Srpx2, Srsf3, Srsf4, Ssbp2, Ssc5d, St8sia4, St8sia6, Stap2, Stard9, Stbd1, Stc1, Sting1, Stx11, Stx3, Stxbp5, Sulf1, Sult1a1, Sun1, Suv39h1, Swap70, Syt7, Sytl2, Tal1, Tap1,
Tap2, Tapbp, Tapbpl, Tasor2, Tbc1d16, Tcea2, Tcf7l1, Tcf7l2, Tcim, Tek, Tekt5, Polk, Tesc, Tesmin, Tet1, Tfr2, Tfrc, Thbd, Thbs4, Thoc6, Thsd7a, Thsd7b, Timp3, Timp4, Tjp1,
Tktl1, Tle4, Tll1, Tlr3, Tmco6, Tmeff2, Tmem123, Tmem176a, Tmem176b, Tmem182, Tmem191, Tmem252, Tmem255a, Tmem47, Tmem67, Tmem87a, Tmod3, Tmprss2, Tmsb10, Tmtc1, Tnc, Tnfrsf10b, Tnfrsf14, Tnfrsf25, Tnfrsf4,
Tnfrsf9, Tnfsf10, Tnfsf12, Tnfsf13b, Tnrc18, Tnrc6c, Tob1, Tob2, Topors, Tor3a, Tor4a, Tph2, Tpk1, Tpm3, Tpo, Tpst1, Trabd2b, Trdmt1, Trex1, Trim21, Trim24, Trim25, Trim26, Trim39, Trim41,
Trio, Trip10, Trp53bp1, Trpv1, Trpv3, Tsc22d1, Tshz2, Tspan13, Tspan6, Ttc39b, Ttc6, Ttll13, Tubgcp2, Tut4, Twist1, Txlnb, Uaca, Uap1l1, Uba7, Ubd, Ugt3a1, Unc5b, Ushbp1, Usp11, Usp43,
Usp49, Usp54, Vangl2, Vav2, Vav3, Vcam1, Vil1, Vill, Vip, Vsig2, Vstm4, Vtn, Vwa3a, Vwf, Wasf2, Wdr62, Wdr86, Wee1, Wfdc1, Wipf1, Wnk2, Wnk4, Wsb1, Xaf1, Xxylt1,
Xylt1, Yes1, Zc3h10, Zc3h4, Zc3h7b, Zcchc24, Zdhhc18, Zeb1, Zfp280d, Zfp287, Zfp37, Zfp513, Zfp667, Zfp703, Zfp711, Zfp740, Zfp827, Zfpm2, Zfta, Zmynd8, ZNF205, ZNF221, ZNF251, ZNF362
